# A-Vietnam-1203_CIP048_RG3-2004(H5N1)mutPB1-F2del_12Hour_None_GSE43203

Organism: Homo sapiens
Source: Harmonizome dataset GEO Signatures of Differentially Expressed Genes for Viral Infections
Set type: virus perturbation
Association: gene-virus associations by differential expression of gene following viral infection
Measurement: gene expression by microarray

Increased expression (300):
RSAD2, FGF12, FOXD4, LINC00467, DDX60, IDNK, LARP4, GDF1, C19orf18, MCTS1, IFIT1, LAGE3, ODAM, OR7E156P, EIF4B, AGBL2, SERINC4, DNM1P46, B2M, LINC02880, KCNJ14, ATP6V1E2, TRIM22, FAP, MX2,
TPTE2P3, POLR2M, FBXO36, IL17F, SPACA9, FGF18, F13B, CALHM6, SASH1, SERTAD4BP, EIF5, TMEM86B, H2BC14, LOC338620, FAM120AOS, LOC399815, SLC26A4, LOC100131195, NEDD4L, NMRK1, IFNB1, KDM4D, CXCL11, DNASE1L3, PIR,
IFIT5, RPS27L, ZNF547, NKAPP1, ITGBL1, KRT36, CFAP70, NDUFB3, PPP1R3F, TSLIG1, POTED, RPL29, FGF7, TMEM218, CFAP96, LOC100289361, INSL5, TRIM43, KLRA1P, PCSK4, LOC646626, GOLGA6L6, CTCFL, TOMM6, GTF2A2,
SERTAD4-AS1, DOK3, PRDM6, GARIN1B, EIF5A2, IDO1, DHX58, UCHL1, TNNI1, LOC100505650, SLC17A8, UBQLNL, CD69, FAM209A, IFFO1, ASF1B, KLHL13, UBE2D1, MT1X, BLOC1S1, TAC3, LMLN, UBE2Q1, TTC39C, FRZB,
RPS2, BTBD7, TMEM126A, CHRNA10, TPPP3, IL17B, UBE2N, PLSCR2, CDKL3, IFIT2, HEPACAM2, ADCY10, HCG18, PPBP, TAL2, EPSTI1, CYTOR, ANKRD42, ACTA1, CCDC74B, LOC90246, LOC414300, TSPAN2, NDUFB2, HCST,
SPAG16, EBF1, CDH19, RBFOX1, YBX1, LOC100506098, SCML1, PPM1K, RPS14, POLR2L, TOMM5, CH25H, METAP1D, DDX60L, FAM184B, ZCCHC7, LINC00471, OASL, GMEB1, FUNDC2, ARIH2, NUDT1, LGALS9, SAG, RC3H2,
TRIM14, WWTR1, LYAR, TMEM117, SNX31, PRPS2, GSDME, SSX2, BDH2, HERC5, BTN3A1, OR10H1, STPG4, H2AC19, GJA4, TAF9B, WFIKKN1, HP, THAP2, ALB, CRIPTO, YWHAH, RPL18A, ANKRD30BL, SNAPC5,
CIMAP3, SKA2, PARP12, MKKS, TENT5A, CDO1, P2RY14, RSPH4A, BSN-DT, KRTCAP3, DLGAP1-AS2, PRTG, RYBP, FAM90A1, MCUB, CFAP300, DEFB127, GPR146, TNFAIP6, HOXA7, CRTAM, TEAD1, MOSMO, GOLT1B, UBE2QL1,
IMMP2L, NDUFB11, CTNNBIP1, ZNF425, AP1S2, MYH3, LIX1, SIGLEC11, SYCE3, CAMLG, ATP6AP1L, H2BC21, WDR5, IFIH1, OR56B1, RAB22A, TNFAIP3, PGAM2, LEP, LINC02901, HSPA6, TP53TG1, ERICH2, RFLNB, NDUFA7,
LEAP2, SLC26A3, GSTT4, TEX12, CCDC122, OSMR, PPP1R1C, PTP4A1, PLSCR1, SELENOW, TLL1, TMPRSS11F, PRPH, MSX1, CCDC62, OTOR, VMA22, SELENOP, MYCBPAP, WDR45, IL6ST, MOB1A, ABHD4, VAMP8, MRPL37,
LYPLA1, DTX3L, RDH16, PRSS50, SELPLG, LOC100652999, YY1, TNF, RASGRP3, RPL37A, CFAP95, MECOM, RPS13, TMPRSS11B, PRG2, CCL27, IFITM1, PGC, GNG2, BRD3OS, ELAC1, DCXR, SEMA3A, FXR1, MAL2,
UBE3A, KRTDAP, ZBTB20-AS1, CACYBP, RNF183, ATP5MK, ICAM3, RGPD1, ZNF580, IL15RA, RFK, SERF1A, CASP4, LATS2, ARL1, PUS3, MFAP3, TMEM147, BTBD18, CPEB4, FGFR1OP2, ZC3HAV1, PARP6, LOC730098, TTC32

Decreased expression (300):
DEPP1, FGD3, CSNK1D, CLDN12, LIN37, UQCRQ, PATZ1, REG3A, KLF12, DENND4C, C2orf15, CISH, PLEC, MTCL2, ZBTB39, HERPUD1, TGFBI, DCAF4, TTC12, GTF2IRD1, CROCCP2, ZNF700, FDXACB1, SPTAN1, CTTNBP2NL,
RAB6B, KIDINS220, FRAS1, BOLA3-DT, AGFG2, KLF8, FOCAD, MAP3K14, AGPAT4-IT1, UBR2, EHD2, LOC100127951, LOC100132790, HADHB, FOXD2, MRNIP, TANC1, COG8, ZNF346, FUT2, TMEM74, TMEM186, GLIPR1L1, TLR1, RNF168,
ZNF829, LRP4, YJU2B, ZNF398, NUP88, CAD, PPAN, KCNK6, ZFYVE27, RAB3A, EPN3, ZNF624, TRIM42, AKAP9, NOTCH2, CIT, PCSK5, L3MBTL1, ZNF322, BRD8, HCN3, ZNF668, DYNC1H1, ABCA1, LRRC8E,
TTLL11, DOCK4, ZNF433, ESPL1, B3GNT3, VWDE, ZBED5, TNRC6B, COL6A1, DSEL, SH2B3, OXLD1, GCC2, PHLDA1, AFG2B, MID2, SLC12A9, ALS2, PFKFB4, DHCR7, VPS13C, ZNF574, TRIM27, DEPDC5, CELSR1,
MCPH1, USP54, TTLL7, ERRFI1, MIR17HG, KLHL25, ENTPD7, SUSD6, NAA15, FHIP1B, NFIL3, NGEF, TTPAL, DDIT4L, MED17, PER2, ANLN, L3MBTL3, MSANTD4, IFI30, MINDY1, IST1, RNF41, MAOA, FAM234B,
TRIM7, HASPIN, CIBAR1P2, GPRC5C, SF3B1, ZMYM5, ZNF764, RHOU, ITPR3, HMGCR, MATN1-AS1, RRP8, TRAPPC11, UBR3, LOC100505909, DUSP18, VCL, LRRC47, HELQ, MSL2, ANKHD1, SALL2, SLC19A2, PGBD3, RBM5,
DGCR8, SMPD4, RNF114, MEN1, CCL18, USP48, LOC100507557, NAIP, PROK2, PLCL2, B3GALT4, KTN1, PLLP, GEMIN4, DLD, RBSN, PLEKHH3, LRCH1, OGFOD1, RNF169, PHIP, RUNDC1, DDX50, PLEKHA7, APLF,
SLC60A2, ZNF416, DUSP16, GCNT1, MELTF-AS1, DPYD, GGNBP2, CKAP2, ZNF622, ZNF248, TACSTD2, CD2AP, CTC1, CDC42EP4, CDK12, DAPK1, EIF4E2, GGCX, ARHGEF18, GDA, GPC1, TRIM68, AGK, LPAR3, NPY5R,
NKTR, CDC73, FHIP2A, SPNS2, CFTR, KIF13B, SGO1, POR, MICB, VEZT, TRIM52, HTR7P1, COL4A5, AUNIP, POLH, PTGDR, SLC29A3, BRAT1, RASL11B, SIN3A, DENND11, TBCD, PFAS, PURG, SPECC1L,
C6orf132, HECTD4, MRTFA, SHISAL1, HLTF, SLC38A10, EHD4, ZBED8L, LYSMD4, SOX4, LAMC2, PPARA, ATG16L2, TK1, TIRAP, MDH1, F11R, ARHGAP27P1, PPP1R3C, CD44, SMYD4, ZNF721, SREBF1, AGRN, IRS1,
UBC, TSNARE1, PRPF6, SLC2A1, FBXL18, LCN6, NSUN3, GFM1, EFTUD2, FERMT1, POLG, RASSF4, MMACHC, AUH, ZBTB9, CWF19L2, SPRYD3, ZSCAN20, CDCA4, PRKRIP1, HAUS7, ZNF215, ATP6V1C2, CC2D2A, ACTRT2,
NPAS4, ANKZF1, NUP98, MIR29B2CHG, KLF3, NID1, TTC14, TRIM47, CENPA, EDA, HLA-DQA1, FANCM, MSX2P1, NAV1, DDX47, LPIN1, ENTREP1, RDH12, SEZ6L2, ZNF136, AHCTF1, HARS1, C8orf58, GPR132, FOSL2

Study: GSE43203
Link: http://www.ncbi.nlm.nih.gov/geo/query/acc.cgi?acc=GSE43203
